Organism: Homo sapiens
Source: CM4AI KOLF21J CRISPRi Gene Perturbation Atlas, Harmonizome

Up-regulated genes (232):
ABCC9, ABCG5, ABTB1, ACKR5, ACP7, ADAMTS10, ADORA3, ADRB3, AIDA, AIRE, ALOXE3, AMBP, AMIGO1, ANKRD2, ANKRD20A1, ANXA8, APEX2, APOBEC1, APOBEC4, APOH, ARF1, ARL14EPL, ASB17, ATG9B, ATOH7,
ATP6V1D, AVP, AZGP1, BAD, BMP3, BRICD5, C16orf96, C1orf105, C1QTNF9B, C21orf140, CA9, CALHM2, CCDC170, CCDC198, CCHCR1, CCL27, CCN5, CCR3, CD14, CD274, CD300LG, CDCP2, CDK4, CEBPE, CELF3,
CELSR2, CEP57L1, CFAP276, CHRD, CHRNB2, CLIC3, CNTN6, CRYBG1, CT55, CX3CR1, DCST1, DDA1, DDN, DNAI2, DUOX2, DUSP13B, DYNLL2, EID2B, ELOVL3, EMCN, EMILIN1, ENDOU, ERFE, F13B, F5,
FAM186A, FAM209B, FHL3, FNDC7, FOXP4, FPR1, FXYD2, FZD1, GCM2, GCNT3, GHITM, GJB3, GLS, GMFG, GNRHR, GPR146, GRIN3A, GRM4, GTF2IRD1, GUCY1A1, GZMK, H1-6, HELB, HLX, HMGB4,
HPGDS, HR, HTR3C, ICAM4, IFNK, IHH, IHO1, IL22RA1, IRAG2, KCNJ16, KCNJ5, KCNN4, KRABD3, KRTAP5-2, LAMA4, LHB, LIPG, LURAP1L, MAP2K4, MBOAT4, MCOLN2, MS4A13, MSANTD5, MZB1, NANOS3,
NAP1L2, NAPSA, NAT1, NAT16, NDRG1, NPY2R, NUF2, NYAP2, OCSTAMP, ONECUT1, OOSP1, OR56A4, OR6A2, P2RY2, PCDHGB4, PCP4L1, PEX2, PINLYP, PLA2G4D, PLBD2, PNLIPRP3, POU4F1, PPHLN1, PRG2, PRR18,
PRSS37, PRSS55, PSCA, PSMA8, PTER, PVRIG, RAB3C, RAG1, RAPSN, RASGRP2, RAX, RFWD3, RHEX, RPLP1, SAA1, SAA4, SCAMP5, SCG2, SCNN1G, SCRT1, SELENOK, SEMA5B, SERPINC1, SLC12A3, SLC22A13,
SLC25A33, SLC26A4, SLC26A9, SLC2A2, SLC34A3, SLC36A3, SLC45A1, SLC45A2, SLC4A1, SLC5A7, SLC6A18, SLC6A3, SLURP2, SMIM17, SOST, SPAG11B, SPINT3, SRGN, SRPRB, ST18, STEAP4, TAF7L, TAS1R1, TAS1R3, TEKTL1,
TEX19, TEX48, THTPA, TMEM139, TMEM217, TMEM275, TMEM45B, TMPRSS4, TNFRSF14, TNFRSF17, TNNI1, TPP1, TRIM15, TRIM62, TRPV1, TSBP1, TSSK4, TSTD2, TTC29, TUT7, UBE2L5, UNC45B, VEZF1, VPREB3, VWF,
WDR64, WNT10B, WNT7B, XPO6, ZMYND15, ZNF267, ZNF662

Silenced gene: C1GALT1C1
